# CPC018 NPC 24H-finasteride-10.0

Organism: Homo sapiens
Source: Enrichr library LINCS L1000 Chem Pert
Set type: genes differentially expressed after treatment with a drug or compound
Resource: https://clue.io/

Up-regulated or higher (31):
BAHD1, DUSP26, HTR1A, CNTN2, FMO2, ZSCAN12, CORO1A, GRN, SESN1, ZRSR2, ADCY2, ZNF93, ERBB2, DENR, WDR26, ZSCAN16, ZPBP, POLR1HASP, ERG28, CGREF1, CYP1A1, TBC1D31, ESRP2, CDK16, HNRNPL,
CALM1, ZYX, ZNF839, ZZEF1, ZNF395, ZNHIT1

Down-regulated or lower (65):
ZNF821, NTRK2, KRT19P2, ITGB5, BCKDK, BTF3P11, TCF7, NR0B1, ATXN10, COPS7B, PROM1, LOC100507009, TAF4, KRIT1, BICD2, NRTN, MTHFD2, ZKSCAN5, ATP5F1D, IL22RA1, PTPN22, BCLAF1, ALOX5AP, PPP1CA, HMOX1,
RBKS, ARHGEF18, CCDC91, PHKA1, CEBPZ, ZWINT, DDX31, XK, CXCR5, NRP2, CUL4B, LIN7A, TBC1D1, NR2E3, ST8SIA3, BCL10, BMAL1, ZWILCH, ID4, PVR, ACD, CTRB2, LAP3, DLEC1, TCF12,
ITGB6, CTNNAL1, ZNF451, HNRNPA3, YIPF1, USP15, IL16, ADRA1A, TM4SF1, B9D2, LILRB3, COPS8, JUN, AKAP13, NR0B2
